Organism: Homo sapiens
Source: KnockTF
Method: differential expression after knockdown or knockout of a transcription factor or cofactor; direction is not given

Most changed genes, in the source's order (500):
SERPINA1 GPC3 ALB ANKRD44 IGFBP1 FGA A2M AGT AMBP AHSG MYOZ3 FBLN2 ATP8A1 EVPL AKNAD1 IGF2 WWC1 ANO2 SLC17A9 CELP PEX11A OR1F2P FNDC5 NLRC4 FER1L4
LAMA4 APOA1 DMRTC2 MACROH2A2 SH3D19 ACSS3 PROX1 HAVCR2 AOX1 MAL2 PSD3 SLC45A2 NOD2 PLCXD2 EPB41L4A ASZ1 ST6GALNAC2 ARHGEF37 CAMK2A SLC6A2 MAGEB4 TMEM184A TSSK2 SLC26A7 FGD5
CD209 PLCD4 GFPT2 ERN2 SPMIP5 GIMAP8 GLIS1 ZNF793 MFAP4 AMELX MX1 ANK2 VSNL1 SLC4A8 TSGA10IP FBN3 EPS8 JAM2 ANO1 BEGAIN RASGRF1 S100A7 ANTXRL MEGF11 CDC42EP5
OR52N2 APOA2 ABCC2 CADPS2 PCDHB5 DCDC2 ASB16 COL4A3 C14orf180 MAGEE1 BHLHA15 TGFB2 UGT2A1 CXXC1P1 EFCAB5 SMPX DLGAP3 FREM1 CNTNAP2 UNC5C SULT1C4 DDX4 CLMN GOLGA6C GPNMB
PRAM1 AP1M2 FLRT1 PDE5A PARD6G ZNF667 GPX1 NBPF15 SLC4A4 KDM4C SNORA71B C12orf75 ZNG1F LAMC3 CALCRL HES2 IGSF9B UPB1 NINL CHRNB4 HOXC11 MATN2 KCNH3 N4BP2L1 DUOXA2
PDLIM3 CXADR RAPSN ZNF415 ALX1 KCNE1 PLN COL6A6 XKR9 SCNN1A MUC12 SYCP3 RPLP0P2 ZNF382 LOC100128398 ZNF516 H4C2 KRT17 CIDEC RBMS2 DGKG NID2 CPNE5 TMPRSS3 CALD1
ACTC1 UGT2B7 FGG MB ZNF568 GAGE10 PAPPA2 FGL1 GZMH DPPA4 ENKUR MPO SEMA3C SPTBN5 ESPNL DENND2D STK32A KRT72 DTX3 GSTA2 MTRNR2L8 C2orf15 CA9 PSORS1C1 PRR9
RRAGD PDZD4 IL5RA CYP1A1 ADAP2 MIA FBLIM1 LGALS13 ADAMTS7 CYP19A1 TMC4 PGC IZUMO2 PLPP4 MSMP NCF2 PEG10 TRAF3IP3 WWTR1 TSPAN15 RASSF2 RUNDC3B HLF CRHR1 EMX1
TNFRSF11A SPOCK1 ENAH OTOA CAMK2N2 RIC3 KIF5C XIRP1 MZB1 LRRN4CL PIPSL GREM2 ADIPOQ DLL1 SCAMP5 AKR1B15 TAC1 LIM2 ITGA3 MLC1 BMAL2 TGFBI NANOS1 CCL8 SDC2
SKAP1 TEX12 ZNF763 CHGB CD300C CCDC110 MASP2 PPARG BCAN TRPC3 ITGA10 GBP4 GALNT17 CALR3 MT1G PSG4 CAMK2B HOMER2 LY86-AS1 ATP4A GUCY2D NR5A1 SLC5A12 CNDP1 KRT27
ATP8B5P EML6 DKFZp434J0226 TULP2 DBIL5P ABLIM3 CRB3 ITGAL IL17RE PURG S100A5 SEC14L2 JAG1 NCAM1 C2orf80 UGT2B15 H1-1 NECTIN1 LBP C4orf36 DSP PLS3 PCDHB3 SORL1 TMSB15B
SGCB IGFN1 DRC3 TNFRSF10C CCDC149 DNAJB13 EGFL6 TMEM105 PRDM12 ULK4 POPDC2 RRAD CHN1 GNA15 CLCN4 AQP7 LOC153910 NFASC BOLA1 BCHE SOX13 FAM138B PTX3 DPYD PCDHGA9
EPS8L3 CDK14 MFNG ROPN1L SATB1 ZFP28 FREY1 TNC JAM3 PCDHGA7 KLK4 DNAI1 LRFN3 PDZK1 CNGA1 SPRR2D ZNF781 LY6G6C RIMBP3B NEK11 CFHR3 MIP CHST13 THSD4 CGB2
FXYD3 BIRC7 HNF4A SPAG17 MYL7 DTNA BICDL1 FGD2 PLAC8L1 SGCE ANGPTL4 DSCR9 ART1 TNS3 C20orf144 PSCA ADRA1D ABCA4 NXN CD4 GPX5 VASH1 DNAI7 DTNB BATF3
H1-5 NRCAM MYO10 TIGD4 CFB SCARNA13 POLR2J2 ERC2 ZNF385D ABCB1 PBX3 KLHDC7B TSPAN6 FGR TTC22 SLC9A7 ALDH3A2 LAMB4 SUSD2 COMP TMEM176B LIPA IRX4 PDE4D PLA2G4A
CA14 CD274 EGR2 GNMT CDH15 EDA2R ZNF132 NTS MYBPC3 PRR5L NACAD DAB2IP RNF144B PI15 MTTP LPAR6 ADAMTS17 PADI1 SYPL2 PLA1A CYP17A1 DPYSL4 RBMS1 KCNJ16 RAB39B
GARIN4 XIRP2 PROK2 MNDA EBF1 GJB7 LRFN5 PRTG TBC1D16 JSRP1 AQP2 COL3A1 MN1 RASSF6 RGPD8 DCDC1 FADS6 SH3RF3 CCR9 ADCY6 KLK15 CMKLR1 PROP1 ZC3H12D GPR137C
ZNF804B RP1L1 SLC35F3 DNAH2 SH2D1A TRDN CFAP73 FSCN2 CDHR4 DNAH17 FAM111B SCN8A PEG3 LPA GPX3 NFAM1 SLEAR RTL1 VENTXP1 IQCF3 ESRP1 RIMBP3C RGS16 MT1X NRXN2
AEBP1 TDO2 DUSP15 PDE6G ASB15 CDKL3 GADD45G ETS1 COX7B2 ZNF682 DDO PAK6 LCN15 MIR130B FRG2 RUNX3 PTGES PDIA2 PNPLA3 SLC39A12 KRT13 ZNF521 GZMB RASAL1 GRIP1
NEU4 NOTCH3 FARP1 MSR1 LAIR1 AFF2 ASCL2 RASD1 OSBPL1A BOLL DNAAF8 MAGEB3 ZNF880 PRSS1 SIK1 NGEF LAT2 DNAAF11 HPGDS MRGPRE UBL4B GTF2A1L EID3 ABCC9 CNIH2

Perturbed factor: ERN1 (DataSet_04_009)
